BB-72-TP61_1uM
Homo sapiens, Harmonizome dataset NIBR DRUG-seq U2OS MoA Box Gene Expression Profiles

Dose=1uM, 4-methoxy-N-[1-methyl-3-(naphthalen-1-yl)-4-oxo-1,4-dihydroquinolin-2-yl]benzamide (Novartis, 4902756)

Link: https://pubchem.ncbi.nlm.nih.gov/compound/4902756
Set type: drug perturbation
Association: gene-drug perturbation associations by differential expression of gene following drug perturbation
Measurement: gene expression by RNA-seq

Increased expression (2):
BLOC1S1, TMEM151B
